Organism: Homo sapiens
Source: Harmonizome dataset Tahoe Therapeutics Tahoe 100M Perturbation Atlas
Set type: drug perturbation
Association: gene-drug perturbation associations by differential expression of gene following drug perturbation
Measurement: gene expression by RNA-seq

Increased expression (100):
GAPDH, B2M, ENO1, CLU, NAMPT, PTMA, HSP90B1, GOLGA4, PGK1, MYOF, CANX, ANXA1, KRT17, SQLE, RBM39, HSP90AB1, ITCH, HSPA5, NPM1, GPRC5A, MEF2A, DSTN, ERO1A, KDM6A, RICTOR,
ARL6IP1, FLNB, KDM3A, DPM1, POTEF, GARS1, ARFGEF2, S100A10, EZR, RAB6A, ARRDC3, RBPJ, OGA, CALU, CTNNA1, YBX1, LDHA, ANLN, APLP2, SUCO, PDIA3, KRT6A, MATR3, MORF4L2, ARID4B,
COG5, NUP58, COPB1, KTN1, PRRC2C, MT2A, EIF1, HELZ, RLF, NUCKS1, RPS8, TMSB10, YWHAZ, PJA2, TOP2A, HSPA9, SRP54, RNF145, CSDE1, QKI, ACBD3, SERINC3, TFG, RPS13, ESYT2,
MINDY2, ATP1B1, RPS6, UBA6, LMAN1, SFTPA2, ADAM9, ALDH3A1, NPEPPS, SCD, COPA, MKLN1, RPLP1, FTL, ITGA6, PCBP2, NDRG1, S100A6, PTP4A2, RIOK3, CD99, RPLP0, PDK3, PKM, TPM3

Decreased expression (100):
CD55, IL1RAPL1, PALM2AKAP2, SLC35F3, DPYD, LMO7, PDLIM5, PDE4D, KCNMA1, RIGI, ST3GAL6, HMGA2, HIVEP3, RABGAP1L, INTS6, RAD51B, RASAL2, HERC4, PRSS23, MTSS1, CDK6, SMYD3, MECOM, LAMC2, ALCAM,
PALLD, FN1, MACF1, ANO1, EFNA5, DDX60L, PHLDB2, DOK5, SULF1, HSPG2, CSMD2, RAI14, BRIP1, OSMR, CDH11, ABI3BP, TENM4, MTAP, VCL, PLXNA2, AMOTL1, EXT1, ZEB1, ADAMTS6, ZSWIM6,
ZC3HAV1, C4BPB, BCAR3, AOPEP, MAML2, SAMD9, KIAA1671, ITGA3, THSD4, KLF5, PSD3, ACTN4, GBE1, AHNAK, SULF2, PODXL, EXOC4, RNF217, DST, KIAA0040, MICAL2, BMAL2, HIVEP1, SVIL, PLEC,
DDX60, HDAC9, ACTN1, SLCO1B3-SLCO1B7, TNS3, CNTNAP3, SDCCAG8, CELSR1, AKAP13, LRRC8A, KCNK1, NAV2, EGFR, FRMD4B, UTRN, PRELID2, LUZP1, PLS3, TBC1D22A, SEMA5A, CRACDL, FOXO1, IMMP2L, ABLIM3, LAMA4

Set: Hesperidin_Hs 766T
Hesperidin perturbation in Hs 766T cell line (Tahoe Therapeutics)
